Gene list: orphenadrine-2356
Species: Homo sapiens
Database: Enrichr library Old CMAP
Set type: genes differentially expressed after treatment with a drug or compound
Resource: http://www.broadinstitute.org/cmap/

Up-regulated or higher (100):
RNF39, RWDD2A, CD52, ZNF93, BLVRA, PFKFB2, ASB7, IL27RA, ATP6V1C1, TAOK2, KYNU, TREM1, ORAI2, PI4K2A, LOC100129250, SOCS2, PTCRA, PLTP, LTB, CDK5R1, MSL3, ELSPBP1, GRM1, RAD51B, PTGDS,
HOXB9, IRF4, HTR3B, EDNRA, RASGRP2, ZNF787, AOPEP, RAPGEFL1, TSKU, C21orf91, PRF1, NKX3-2, DXO, NRP1, LONRF3, PPARD, RAB11B, CDKN1A, KAZN, TK2, TMPRSS6, N4BP1, RELB, LOC171220, DPEP2,
ZNF337, B4GALT4, CSHL1, MYL4, CIDEC, GLCE, E2F4, ZFYVE16, NR2C1, F5, DOP1B, B3GAT3, RAD52, TEX261, MYO1C, MED16, DNASE2, FGF2, ITGAX, ARL4C, UNC93A, KRT81, TRPV1, ATG3, VDR,
VAMP1, LHFPL6, ITSN1, CNR2, MYH3, FOXG1, LOC157562, CFP, PLEKHM1, COPZ2, SIGLEC7, MRTFA, MLLT10, GNA11, NF2, DLGAP4, HFE, MYO6, PBXIP1, PPP2CB, PPP1R2C, MVK, TAP2, COL1A1, RSPH14

Down-regulated or lower (100):
- CCDC25 (coiled-coil domain containing 25)
- MARCKSL1 (MARCKS like 1)
- SDC4 (syndecan 4)
- DHX57 (DExH-box helicase 57)
- SMYD5 (SMYD family member 5)
- GPR22 (G protein-coupled receptor 22)
- DYRK3 (dual specificity tyrosine phosphorylation regulated kinase 3)
- MANSC1 (MANSC domain containing 1)
- SNX15 (sorting nexin 15)
- PRKAB2 (protein kinase AMP-activated non-catalytic subunit beta 2)
- NTSR1 (neurotensin receptor 1)
- ZNF480 (zinc finger protein 480)
- PDPR (pyruvate dehydrogenase phosphatase regulatory subunit)
- KLF1 (KLF transcription factor 1)
- XYLT2 (xylosyltransferase 2)
- SENP2 (SUMO specific peptidase 2)
- H2BC7 (H2B clustered histone 7)
- P2RX1 (purinergic receptor P2X 1)
- VNN2 (vanin 2)
- BMP15 (bone morphogenetic protein 15)
- PPIP5K1 (diphosphoinositol pentakisphosphate kinase 1)
- NR2C2 (nuclear receptor subfamily 2 group C member 2)
- DEPTOR (DEP domain containing MTOR interacting protein)
- XRCC3 (X-ray repair cross complementing 3)
- BAMBI (BMP and activin membrane bound inhibitor)
- CASP7 (caspase 7)
- AGPAT3 (1-acylglycerol-3-phosphate O-acyltransferase 3)
- BAHCC1 (BAH domain and coiled-coil containing 1)
- ITGAV (integrin subunit alpha V)
- RUFY2 (RUN and FYVE domain containing 2)
- ZNF83 (zinc finger protein 83)
- TTPAL (alpha tocopherol transfer protein like)
- FBXL6 (F-box and leucine rich repeat protein 6)
- WT1-AS (WT1 antisense RNA)
- C9ORF38
- GRWD1 (glutamate rich WD repeat containing 1)
- DENND4C (DENN domain containing 4C)
- MICA (MHC class I polypeptide-related sequence A)
- NAG18
- LOC100288939
- SLC67A1 (solute carrier family 67 member 1)
- C1orf54 (chromosome 1 open reading frame 54)
- PEX26 (peroxisomal biogenesis factor 26)
- CD1D (CD1d molecule)
- EDC3 (enhancer of mRNA decapping 3)
- TRPC4AP (transient receptor potential cation channel subfamily C member 4 associated protein)
- LLGL2 (LLGL scribble cell polarity complex component 2)
- PMCH (pro-melanin concentrating hormone)
- TMEM212 (transmembrane protein 212)
- MAP3K2 (mitogen-activated protein kinase kinase kinase 2)
- FOSL1 (FOS like 1, AP-1 transcription factor subunit)
- ACTR8 (actin related protein 8)
- SMR3A (submaxillary gland androgen regulated protein 3A)
- MUL1 (mitochondrial E3 ubiquitin protein ligase 1)
- LOC729164
- XRCC1 (X-ray repair cross complementing 1)
- TM7SF2 (transmembrane 7 superfamily member 2)
- TLR4 (toll like receptor 4)
- KCNK5 (potassium two pore domain channel subfamily K member 5)
- ZNF250 (zinc finger protein 250)
- H2BC6 (H2B clustered histone 6)
- MAPKAP1 (MAPK associated protein 1)
- PLEKHM2 (pleckstrin homology and RUN domain containing M2)
- TMEM268 (transmembrane protein 268)
- KCTD20 (potassium channel tetramerization domain containing 20)
- DHRS11 (dehydrogenase/reductase 11)
- CLCN6 (Cl-/H+ antiporter 6)
- CRYZL1 (crystallin zeta like 1)
- FLJ21369
- PTPN9 (protein tyrosine phosphatase non-receptor type 9)
- ITGA2 (integrin subunit alpha 2)
- RNF19A (ring finger protein 19A, RBR E3 ubiquitin protein ligase)
- AKTIP (AKT interacting protein)
- THEM6 (thioesterase superfamily member 6)
- F3 (coagulation factor III, tissue factor)
- BAG4 (BAG cochaperone 4)
- H2BC21 (H2B clustered histone 21)
- NOD1 (nucleotide binding oligomerization domain containing 1)
- ASH1L (ASH1 like histone lysine methyltransferase)
- ZSCAN5A (zinc finger and SCAN domain containing 5A)
- NAA80 (N-alpha-acetyltransferase 80, NatH catalytic subunit)
- TRAC (T cell receptor alpha constant)
- RNF126P1 (ring finger protein 126 pseudogene 1)
- DDA1 (DET1 and DDB1 associated 1)
- ZNF654 (zinc finger protein 654)
- AP1B1 (adaptor related protein complex 1 subunit beta 1)
- RETREG3 (reticulophagy regulator family member 3)
- RBM47 (RNA binding motif protein 47)
- SARS2 (seryl-tRNA synthetase 2, mitochondrial)
- SLC38A12 (solute carrier family 38 member 12)
- ERMAP (erythroblast membrane associated protein (Scianna blood group))
- LILRB4 (leukocyte immunoglobulin like receptor B4)
- CBL (Cbl proto-oncogene)
- TGFBRAP1 (transforming growth factor beta receptor associated protein 1)
- L2HGDH (L-2-hydroxyglutarate dehydrogenase)
- ZNF574 (zinc finger protein 574)
- SIPA1 (signal-induced proliferation-associated 1)
- PLEKHA2 (pleckstrin homology domain containing A2)
- SETD1A (SET domain containing 1A, histone lysine methyltransferase)
- LINS1 (lines homolog 1)
